Gene list: BF-59-OR93_1uM
Species: Homo sapiens
Database: Harmonizome dataset NIBR DRUG-seq U2OS MoA Box Gene Expression Profiles
Description: Dose=1uM, Liothyronine, Thyroid hormone receptor alpha agonist;Hormone replacement agent targeting THRA, THRB (Novartis, 5920)
Link: https://pubchem.ncbi.nlm.nih.gov/compound/5920
Set type: drug perturbation
Association: gene-drug perturbation associations by differential expression of gene following drug perturbation
Measurement: gene expression by RNA-seq

Increased expression (99):
MT2A, MT1E, MYL2, SCNN1A, TMSB10, FAU, CISD3, UBA52, RPS15, MT1X, BEX2, RPL28, RPL36, CRYAB, DDTL, RPL35, RPS18, RPLP2, DDIT4, POLR2L, PFDN5, RPS10, RPS19, UBC, RPL19,
RPL37, RPL38, TMEM258, RPS27, NNMT, UBL5, GMPR, MZT2B, MT1H, UQCR11, SAA2, GGT1, RNF181, RPL15, MRPL41, RPS5, ELOB, GSTP1, NME1, ATP5F1E, RPL7A, RPS3, MRPL13, ATP5MF, C19orf33,
SERPINE1, RPL37A, RPL13A, SSR4, TOMM5, NDUFA3, S100A9, PER1, MRPS21, GSTO1, CHMP2A, ROMO1, RPSA, NDUFB7, NDUFB9, LAMTOR2, RPS21, POLR2G, ORMDL2, SELENOW, RPL12, RACK1, NDUFA11, RPL18A, RPL18,
RPL31, SNRPD2, RPL34, RPS26, TMA7, POLR2J, RPS29, RPLP0, S100A6, PSMA2, RPS11, CDCA5, NDUFB11, RPS7, COX6B1, RPL36AL, SPCS1, RPS17, NDUFA13, RPLP1, UQCC3, SIVA1, UQCR10, EIF3K

Decreased expression (23):
FHL2, AHCYL1, CPA4, PKM, LRRC37B, STIP1, SOX4, HNRNPH2, KPNB1, PHGDH, CLU, LRRFIP1, RNPS1, SND1, SPARC, KRT81, USP6NL, CALB2, FLNA, ACTG1, NRBP1, KRT17, EPB41L2
